Organism: Homo sapiens
Source: Harmonizome dataset Tahoe Therapeutics Tahoe 100M Perturbation Atlas
Set type: drug perturbation
Association: gene-drug perturbation associations by differential expression of gene following drug perturbation
Measurement: gene expression by RNA-seq

Increased expression (100):
GMDS MYO1E SLC12A2 HSP90AA1 CD55 TPT1 EXT1 PPP3CA CADPS VCL FAT1 PSD3 ACTG1 ONECUT3 SOX9 TMSB10 NALF1 ALCAM CUX1 SMYD3 MYH9 GRIN2B DDX5 HSPA8 PDE4D
PDLIM5 SAMD5 KRT18 PTPRK MACF1 LGR4 FHIT MYH14 LPP AGAP1 CCSER1 RAD51B H1-4 RPS2 RPS21 PRG2 RPS12 B4GALNT3 OGDH SPTBN1 EEF1A1 SLCO1B3-SLCO1B7 RPL3 MPRIP RAB10
ANTXR2 TBC1D8 CD44 NFAT5 ZC3HAV1 SEPTIN9 AEBP2 MYO5B SVIL MARCHF3 GULP1 LRP8 GAREM1 PHACTR2 EIF4G2 IMMP2L SAMD4A ST3GAL1 DIAPH2 PTPRB FRMD5 PMEPA1 EIF4G3 NRXN3 RPS6
CRIM1 EPS8 LURAP1L CTBP2 ASPH ZSWIM6 TRAPPC9 MAML3 SLC38A2 CACNB2 CNKSR3 CAMKMT NEBL HIVEP2 LMO7 SH3D19 AKAP13 PITPNC1 RPL26 EXOC4 MECOM TUBB4B NCEH1 PDZD8 VTI1A

Decreased expression (100):
HSPA5 HSP90B1 ANXA2 EZR PTMA NDRG1 FAM13A GAPDH ITGA6 HSP90AB1 ESYT2 TNS4 TNFRSF10B P4HA1 GPRC5A TXNIP FTH1 ENO1 LDHA FLNB WDR45B FNBP1L PGK1 AHNAK TPM4
GOLGA4 HSPD1 MUC6 KIF5B DDIT4 CANX SCD RNF43 EPCAM EREG RBM39 KDM3A UBA6 KMT2E ERO1A ZNF292 KLF3 UBC MDM2 CCNY RBPJ GCC2 PABPC1 EIF1 ITGB1
NPM1 DSCAM EEF2 GFPT1 GARS1 SLC35A3 OGA ITGB4 PPARG PPP2R2A ARHGAP12 LOC112694756 VDAC1 USP3 EXOC1 HSD17B12 NCOR1 INSIG1 MXI1 MUC5AC RNF145 PKM RLF TPD52 FOS
MED13L TAX1BP1 RREB1 TM9SF3 RAB3GAP1 AGR2 ARID4B PNISR CALB1 AP2B1 FERMT1 EHF BIRC6 PDIA3 TES SLC25A36 SEMA4B RTN4 GDF15 SREBF2 EPHA2 SHROOM3 PERP FHL2 LIMS1

Gene set: Anethole trithione_LS 180
Anethole trithione perturbation in LS 180 cell line (Tahoe Therapeutics)
